# LJP006 MDAMB231 24H-selumetinib-0.37

Organism: Homo sapiens
Source: Enrichr library LINCS L1000 Chem Pert
Set type: genes differentially expressed after treatment with a drug or compound
Resource: https://clue.io/

Up-regulated or higher (66):
IGFBP3, FOLR1, ARHGAP29, MSLN, TPM1, IL1R1, KLHL24, MX2, OSBPL9, AKR1C2, DHRS2, ACTA2, FILIP1L, ZSCAN18, RGS5, LAPTM4B, C3, DNAJB2, PALLD, CDH6, BCAM, BCL3, FOSL2, PDLIM1, EPAS1,
MATN2, ADAMTS1, PRKCI, NEDD9, ADAM10, CLU, PON2, PECR, CCN2, CLIC5, NXN, ICAM1, TUFT1, AKR1C1, ITGAV, PEG10, BST2, ANKRD6, ACKR3, DLC1, GADD45A, NPR1, AOPEP, IFI27, LOC100505650,
DHCR24, NFKBIA, BAMBI, MYL9, PLS3, SGCE, GATA6, JUND, HSPG2, HOXD1, PRUNE2, EFNA1, RBKS, SQSTM1, SPON1, PLPP1

Down-regulated or lower (45):
- ADRB2 (adrenoceptor beta 2)
- ANO1 (anoctamin 1)
- AP1S2 (adaptor related protein complex 1 subunit sigma 2)
- CA2 (carbonic anhydrase 2)
- CCL18 (C-C motif chemokine ligand 18)
- CCND1 (cyclin D1)
- CEACAM6 (CEA cell adhesion molecule 6)
- CPVL (carboxypeptidase vitellogenic like)
- DUSP4 (dual specificity phosphatase 4)
- DUSP6 (dual specificity phosphatase 6)
- ETV1 (ETS variant transcription factor 1)
- ETV5 (ETS variant transcription factor 5)
- FCER1A (Fc epsilon receptor Ia)
- FOSL1 (FOS like 1, AP-1 transcription factor subunit)
- GZMA (granzyme A)
- HES1 (hes family bHLH transcription factor 1)
- HMGA1 (high mobility group AT-hook 1)
- IDO1 (indoleamine 2,3-dioxygenase 1)
- IGFBP2 (insulin like growth factor binding protein 2)
- KCNN4 (potassium calcium-activated channel subfamily N member 4)
- KRT14 (keratin 14)
- LCK (LCK proto-oncogene, Src family tyrosine kinase)
- MALL (mal, T cell differentiation protein like)
- MAP4K4 (mitogen-activated protein kinase kinase kinase kinase 4)
- MMP1 (matrix metallopeptidase 1)
- MMP12 (matrix metallopeptidase 12)
- MUC5B (mucin 5B, oligomeric mucus/gel-forming)
- MYO10 (myosin X)
- NTRK2 (neurotrophic receptor tyrosine kinase 2)
- PHLDA1 (pleckstrin homology like domain family A member 1)
- PLAT (plasminogen activator, tissue type)
- PNP (purine nucleoside phosphorylase)
- S100A9 (S100 calcium binding protein A9)
- SERPINB5 (serpin family B member 5)
- SLC1A3 (solute carrier family 1 member 3)
- SLCO4A1 (solute carrier organic anion transporter family member 4A1)
- SOX9 (SRY-box transcription factor 9)
- SPINK5 (serine peptidase inhibitor Kazal type 5)
- SPRY4 (sprouty RTK signaling antagonist 4)
- SRD5A1 (steroid 5 alpha-reductase 1)
- STX1A (syntaxin 1A)
- TPD52 (tumor protein D52)
- TRAC (T cell receptor alpha constant)
- TRIB2 (tribbles pseudokinase 2)
- TSPAN4 (tetraspanin 4)
